Organism: Homo sapiens
Source: PTMsigDB
Category: sites that change under a treatment, curated by PhosphoSitePlus

Proteins with sites that go up (6):
- PAK1 (p21 (RAC1) activated kinase 1): Y153 up; Y201 up; Y285 up; PMID 27003261, 26944939
- STAT5A (signal transducer and activator of transcription 5A): Y694 up; PMID 14522994, 9813040
- MAPK3 (mitogen-activated protein kinase 3): T202 up; Y204 up; PMID 19169277, 20471474, 19377875
- AKT1 (AKT serine/threonine kinase 1): S473 up; PMID 19169277, 20471474, 19377875
- MAPK1 (mitogen-activated protein kinase 1): T185 up; Y187 up; PMID 19169277, 15388649, 20471474, 19377875
- ESR1 (estrogen receptor 1): S118 up; PMID 19169277, 19377875

Signature: PRL
